CYTIP
Homo sapiens, Harmonizome dataset LINCS L1000 CMAP CRISPR Knockout Consensus Signatures

cytohesin 1 interacting protein. The protein encoded by this gene contains 2 leucine zipper domains and a putative C-terminal nuclear targeting signal, but does not have any hydrophobic regions. This protein is expressed weakly in resting NK and T cells. The encoded protein modulates the activation of ARF genes by CYTH1. This protein interacts with CYTH1 and SNX27 proteins and may act to sequester CYTH1 protein in the cytoplasm.[provided by RefSeq, Aug 2008] (NCBI Entrez Gene Database, 9595)

Link: https://ncbi.nlm.nih.gov/gene/9595
Set type: gene perturbation
Association: gene-gene associations by differential expression of gene A following perturbation of gene B
Measurement: gene expression by L1000 assay

Increased expression (250):
FIS1 DNAJA3 RGS5 C7 CA2 EEF1A2 NPY1R ADIRF SELENOP BEX1 SPRED2 PRDX2 COL14A1 BST2 ADH1B TMSB15A AQP1 CLU SLIT2 SEMA6A OGN OLFM1 FGF13 HBB TSPAN13
DPYSL3 NRN1 IGF1 AKAP8 NLGN4X LDB2 FABP4 SPARCL1 SEMA3C ASPN TCF4 SOX11 PDZD2 TIMM17B TNS1 CLIC5 FXYD6 CXCL12 CXCL14 PBX1 ADO SPARC CYP4B1 BRD4 FGFR3
STAT3 PCMTD2 CDH5 SLC26A2 RAPGEF5 STOM CFH GPC3 DKK3 FGFR1 ANOS1 SLC26A3 VWF ADGRF5 RXYLT1 NTRK2 NID1 SYBU CHRDL1 SYT1 FRZB COL4A3 MGP SFRP1 HOXC6
NES ID1 EGR2 ALCAM NPTX2 TFPI C1R ADGRG2 NDNF CTSK FABP1 PCDH17 PTCH1 C4BPA RNASE1 KANK2 MYH11 RRM2 TMEM255A NELL2 PDAP1 LMO3 PDGFRL LHFPL6 EHHADH
RASA4 PTGIS ADH1C CADPS2 ARHGAP29 RNF187 HSPB8 CNTNAP2 ALDH5A1 PQBP1 PLAT GSTA1 PDIA3 TAC1 EDNRB HECA EIF4G1 EMCN EDN3 FBLN5 CD93 CD320 ITIH5 LY6E ARID4A
SETBP1 FBXO5 ALDH1A2 SEC14L1 TMEM204 XK REEP1 SNAP25 DAXX HNRNPA3 AP2M1 GATM MFAP4 CHN1 PCSK5 INSR HELLS LIMCH1 FAM3C ENPP2 CLIC2 CCL21 RET AZGP1 ZBTB20
ID2 MAB21L2 GOLM1 FHL1 PLN ADCY3 BRCA1 CRIP2 RBM34 CALCRL DHCR24 ARNT2 CES1 IFI27 CANX CPT1A CD302 PDE2A PTPRZ1 RUFY3 PEG3 PCLO FTO AKAP7 RASSF2
GOLGA8A LAMP3 AADAC ALPL LRRC17 WDR45 MSL1 RPS6KA2 DCLK1 TIE1 KRT18 MAGED2 GPM6A ASF1B COLEC11 JCHAIN FGFR2 UGT2B28 GPD1L MGLL ALDOB DGLUCY APOLD1 TIMP1 IL13RA2
NDN MBOAT7 ADAMTSL3 FBXO21 RARRES2 MDK SUCLG2 KIF14 HHEX IMPDH2 TRIM58 OMD SOX17 GSPT2 HCRT GINS3 CAV1 EIF5A PRKAR2B CDH2 ISYNA1 SPC25 RPS6KA5 HSD17B2 SORL1
RFC5 MAF LTBP4 VAMP1 SYNPO CPVL CLC WDR13 EPHB4 TNFSF13B BMP2 PRKCZ PDZK1 LRIG1 ADGRL4 KIF18B ISCU KIF2A AKAP12 DPT NAP1L3 ACKR1 WEE1 MARF1 HEPH

Decreased expression (249):
CHAC1 HS2ST1 TIMM22 SERPINB2 DSP LCN2 S100A8 MMP7 CA12 CEMIP KRT5 S100A9 GABRP TRIM29 RRAGA PLOD2 KRT17 AKR1C2 HSPB1 KRT15 KYNU CXCL8 PERP ADM PITX3
KRT14 COG7 IPO13 CXCL1 KANK1 PYCARD CCL20 KLK11 HSPA1A SRC CXCL3 TMEM158 DCT S100A2 HDAC9 TACSTD2 RGS10 HTRA1 SERPINB5 CSTA HMOX1 RCAN1 KRT16 AKR1C3 GALNT3
PPM1H TM4SF1 AKR1C1 MMP12 INHBA VTCN1 TUFT1 CSTB CEL TSPO JUNB MAP7 CXCL5 YBX3 ELF3 REG1A BASP1 STK38L FST MAD1L1 LZTS3 HSPA2 TGFBI UCHL3 S100A10
GPX2 AAMDC FABP5 PFN2 HPGDS DPP4 AKR1B1 SPATS2L F3 MINDY3 SERPINH1 AHNAK2 IKBKE BAMBI SFN PLEKHB1 COL9A2 BTF3P11 SIX2 CRYAB KRT6A CRYBG1 SERPINF1 GALNT1 BCL2A1
BBOX1 VEGFA MYO6 H2BC5 HSPA6 TLK2 RIPK4 COMMD3 ALOX5AP KRT23 KLK10 KRT6B CD3D PCP4 PARP12 PPP1R15A NQO1 CREB3L1 ATP5F1C RELB MVP DHRS2 SYNE3 ZNF91 CD9
PITX1 PDZK1IP1 TMEM14A DDAH1 MLLT3 PMEL REEP5 S100A11 UPK1B COL6A3 ARMCX6 AMH HACD1 FOXD1 OGFRL1 LTF SLC15A2 MYOF NDRG1 EYA2 PIEZO1 BIN2 APOBEC3B DDIT3 WNT5B
ARL6IP5 PAN2 NOP10 ARHGEF28 MLPH LCP1 TRIM16 LGALS3 PEG10 TVP23B RIN3 YME1L1 SH3GLB1 PLIN2 CD7 PFKP INPP4B KRT81 STEAP1 MYCL SSX1 LPAR6 CAMK2N1 TIPARP LYZ
RTP4 MAL SVIL GOLT1B SERPINB1 SLC39A4 CHPT1 PLS3 SNHG14 ATP6V0E1 SPATA20 SCN3A S100A7 CD55 DNM1L BECN1 RIPK2 EVI2A YRDC IGFBP1 EPS8L2 DUSP10 CLDN3 CGGBP1 SLC12A8
SPOCK1 GALC NIBAN1 PKP1 CD4 STC1 IER5 TNFRSF12A COL7A1 RGS17 USP3 ACTR3 NEU1 GMDS ZIC1 IFT20 WAC PPT1 LSS EMX2 ATP2C1 NVL RGS2 TPD52L1 TES
KCNN4 DKK1 DLGAP4 ATP6V0E2 POPDC3 KRT7 OSBPL8 MCTP1 TYR PTK2B WASHC4 PRPF18 SELENOF CD244 STAM PLEKHF1 ATP8B4 ARL4C APOL6 USP18 UBE2NL P4HA1 OSR2 TCN1
